Set: CPC001 PC3 24H-sr 49059-10.0
Species: Homo sapiens
Database: Enrichr library LINCS L1000 Chem Pert
Set type: genes differentially expressed after treatment with a drug or compound
Resource: https://clue.io/

Up-regulated or higher (5):
NMT1, COPS8, DSP, CYP2A7P1, MFNG

Down-regulated or lower (3):
CHD8, EIF5A, ASS1
